# PACSIN2

Organism: Homo sapiens
Source: CM4AI KOLF21J CRISPRi Gene Perturbation Atlas, Harmonizome

Up-regulated genes (198):
ZNF835, RAX, RAD51AP2, TDRD1, HERC3, GNAT3, TXNDC2, CARS1, CASP3, UPK3A, LRRC42, CPB1, LPAR5, VTN, SORBS3, PSKH2, OR52H1, PADI4, LAPTM5, C18orf63, ARMCX5-GPRASP2, NFYA, STK26, PCGF5, IL1R1,
PLEKHG7, KHDC3L, EVL, STRC, KIAA0408, RASAL3, SFTA2, MYMX, CCR6, OR52K2, PNPLA1, AP1G1, CMPK2, TMPRSS6, THBD, CDK20, ACSF3, RBM20, KCNA6, ITGA5, H2BK1, MOS, WFDC8, PCDHGB5, IGHMBP2,
TPH1, NOL8, CLOCK, ABCG5, ZNF575, ASCL2, PCDHA7, TMEM150B, CRYGN, FCAR, BFSP2, EMC10, COX15, PDYN, LSP1, SPDYE11, HNRNPCL1, FGF21, MTREX, LRRC31, PIK3R6, TFCP2L1, NOTUM, SOCS1, NAA11,
CIBAR2, ENTREP1, PRMT1, LETM1, ZNF48, CAMP, TMEM235, MUC13, TMPRSS15, EIF3I, ADTRP, XKRX, KLHL6, HAMP, NPM3, HUS1B, CALHM3, PARD3, ADAD2, SDK2, CDCP2, CYP2C19, SERPINB4, MYO1A, TMPRSS12,
GPR84, PRSS21, DNASE1L2, SNAPIN, RAB6D, POTEA, ANXA4, MYMK, EXPH5, VAX1, ZNF207, TRAK2, GAPVD1, TMPRSS11A, HJV, ELOVL3, ADGRE3, FAM162A, MYH13, FOSB, TPSB2, KRT20, IRX4, PLIN1, SETD2,
NAT9, SCRT1, CGA, KCNK18, TAFA3, FAM237A, IRAG2, APOA2, POTEI, INCENP, HSPB2, PIWIL1, ASPDH, ATAD3C, SPACA5, KLHL20, PPP1R27, FAM171B, RHCG, NBEA, TMEM176A, CX3CR1, NPIPA3, C22orf42, CLEC6A,
TNPO2, SLC36A2, INHBC, SPI1, SYTL5, CRYBB2, OR10A2, KIF12, GPR75, XYLT1, TAC4, FAM53C, TLDC2, PABIR2, FMNL2, EN1, GRIK4, QNG1, CLCA1, CD274, SLC6A3, RGMA, SIGLEC5, RTL9, NEUROG3,
COL22A1, OXTR, OR13A1, UTP25, SPMIP4, STK40, EIF4A2, GATD1, MCRIP2, FBP2, TGM6, TLR6, CPA2, SMIM36, GTF2F1, THTPA, FRG2C, ITGB2, FAM177B, RAET1E, HSPB6, DACT1, RHAG
